Organism: Homo sapiens
Source: Enrichr library SysMyo Muscle Gene Sets
Set type: genes differentially expressed in disease samples or models against controls
Resource: http://sys-myo.rhcloud.com/

Up-regulated or higher (205):
AAGAB, TRMT1, AHCYL1, AAK1, OSTM1, HDAC4, TINF2, MT2A, TAF1D, SSH2, ZNF593, NAT10, EIF3B, GPX3, EBNA1BP2, FEM1B, SSRP1, SHC1, RACGAP1, TAX1BP1, NAF1, CSNK1A1, GSS, WDR75, DUS1L,
APMAP, DPAGT1, AUP1, NELFB, NMT1, BMS1, NSF, IPO4, PTRH2, GORASP1, GARS1, ADRM1, CIB1, MGRN1, SLC22A5, SAT1, TBC1D15, EIF3A, TUBG1, ABCF1, SERINC3, PDCD11, TMEM214, COQ4, NOP2,
PDCD6IP, TMEM138, PLOD3, VCF1, SRPRB, WDR46, MIEN1, TSSC4, DNAJB11, GNL2, ETF1, GLRX, DDX39A, TXNDC17, BYSL, ABCC10, UTP6, SLC25A28, INO80, EGLN1, IRAK1, BAZ1A, SEC16A, HNRNPAB, PITPNA,
SURF4, SDAD1, IL6R, SLC25A39, AP1M1, NNMT, ZBTB43, NAA25, ACTR1A, MEA1, FBXO32, TNFRSF1A, BOP1, SNRPB, CCT2, BPNT2, PSME3, GTF3C2, POLR1C, TTC13, BNIP3L, NELFE, YARS1, CERT1, SQOR,
DHRS7, XRCC5, INTS5, NOP14, EXOSC4, UIMC1, SLC38A1, WDR43, AATF, RRS1, CTPS1, TMEM33, RETREG3, TMEM87A, NAA20, SLC5A6, RP11-97C16.1, RNF20, ATP13A1, TBL2, MGST1, DPH3, RTL6, HK1, SELENOI,
RMC1, XRN2, SLC7A6, INTS9, ATP6V0B, MT4, TEX10, PSMD1, LINC-PINT, GALNT15, PRMT5, HARS1, ATR, CD99L2, RRP15, ABCA5, NPC1, CCT6A, S100A8, PSMD8, RP11-253E3.3, POLR3E, CMSS1, MOGS, SOCS4,
EIF3D, RPN2, GPATCH4, TRMT6, SLPI, TMEM208, FARSB, TRIM44, ATP6V0A1, PRKAR1A, VMP1, ZFP36L2, CIAO2B, ORMDL2, MRTO4, ABCF2, KDM7A, NAP1L1, RPS27L, IPO7, CBFB, TMEM248, SOD2, SERPINB6, EIF2B4,
UTP4, INAFM2, DCP1B, SETD6, CARS1, CHRNA1, PPME1, PPRC1, GADD45A, SDF4, NUFIP2, SMARCA4, TWNK, CLPTM1L, ALG8, NEU1, RHBDD2, NANS, PSMD11, RRAD, PFN1, NIFK, NUP88, GCN1, VARS1,
SYAP1, SPCS3, NACC2, CCDC137, BEST3

Gene set: MGS673 Human vast lat sepsis v cont GSE13205
Study: GSE13205
